Set: oleanolic-acid
Species: Homo sapiens
Database: Harmonizome dataset LINCS L1000 CMAP Chemical Perturbation Consensus Signatures
Set type: small molecule perturbation
Association: gene-small molecule associations by differential expression of gene following small molecule perturbation
Measurement: gene expression by L1000 assay

Decreased expression (1):
- STUB1 (STIP1 homology and U-box containing protein 1)
